Set: Gatifloxacin-770 mg/kg in Corn Oil-Rat-Heart-3d
Species: Rattus norvegicus
Database: Enrichr library DrugMatrix
Set type: genes differentially expressed in rat or human cells and tissues after a compound
Resource: https://ntp.niehs.nih.gov/drugmatrix/

Up-regulated or higher (303):
Abcc1, Abcc4, Abi1, Abra, Abtb2, Acads, Acsl1, Adamts1, Add3, Adipor2, Adora3, Agrn, Ahdc1, Ak3, Akap4, Alpk3, Anapc5, Ankrd52, Anp32a, Arhgef12, Armcx3, Asic3, Asxl1, Atf3, Atp2b1,
Atp5mc2, Baat, Bach1, Bag3, Banf1, Bmpr1a, Bmpr2, Brd2, Camk2g, Capn15, Casq2, Cavin1, Cavin3, Cblb, Ccdc86, Ccnd2, Ccnt2, Cd36, Cd47, Cd63, Cdc42, Cdh13, Cdk19, Chchd3, Chd4,
Chd7, Chrna1, Chst10, Cipc, Cisd2, Clcn1, Cldnd1, Clic2, Cnot7, Col5a1, Copz1, Cox14, Cpd, Cpne3, Csde1, Ctsl, Cul5, Cxxc5, Daam1, Dab2ip, Dapk1, Dcn, Ddx24, Ddx27, Ddx6,
Depp1, Desi2, Dhrs1, Dnajb9, Dram2, Dusp2, Dusp7, Dyrk2, Ebf1, Ednrb, Efnb3, Efr3a, Ehd4, Eif3a, Eif5b-ps1, Enc1, Ezr, Faap24, Fbh1, Fbxw5, Fitm2, Foxa3, Fth1, Fyttd1, Galnt2,
Galnt5, Gapvd1, Gatad2a, Gda, Ghdc, Gldc, Glod5, Glul, Gnao1, Gpatch8, Gpcpd1, Gpr21, Gsta2, Hacd2, Hand1, Hectd1, Herpud1, Higd2a, Hip1, Hipk2, HIST1H4B, Hmga2, Hrg, Igfbp3, Il6st,
Inhbe, Ints13, Irf2bpl, Isg20l1, Ivns1abp, Kcna2, Kcnk3, Klf15, Klf4, Klf6, Klf7, Klf9, Kmt2b, Kmt2e, Kmt5a, Lamp2, Lamtor2, Laptm4b, Ldb3, Lman1, Lmod2, Lrp6, Macrod1, Maf, Maf1,
Mag, Magt1, Map3k12, Mau2, Med1, Mef2a, Mgat3, Mmp2, Morc3, Mrpl18, Mrpl43, Mrpl45, Mrps5, Msi2, Msl2, Mtdh, Mtmr9, Mxd4, Myadml2, Mylk3, Myo9b, Mypn, Napa, Ndufb11, Ndufs2,
Nedd4, Nf1, Nfib, Nlgn2, Nptn, Nptxr, Nt5e, Obscn, Oxr1, Pabir1, Paics, Palm2akap2, Papola, Papss1, Pcmtd1, Pcmtd2, Pcyt1a, Pdk4, Pdlim5, Pdpk1, Pdrg1, Pecr, Penk, Perp, Pgap6,
Phlda1, Pigo, Pkd2, Pld2, Pln, Plpp3, PMF31, Pnpla2, Pola2, Popdc2, Ppargc1a, Ppp1r18, Ppp1r3c, Ppp2ca, Ppp3ca, Ppp4r3a, Prkaa2, Psmd11, Psmd4, Tep1, Pts, Pum1, Qki, Rab12, Rab8b,
Rabl6, Rai14, Rbm10, Rbm25l1, Rcor1, Retsat, Rgs5, Rnf166, Rock2, Rpp14, Rps20, Rtn4, S100b, Samm50, Sars1, Sc5d, Scn4a, Scn7a, Sec31a, Secisbp2l, Serpini2, Sert1, Sertad2, Sgcb, Slc25a30,
Slc25a4, Slc4a4, Slc6a18, Slc7a9, Smad5, Spop, Srrm2, Stat3, Stt3b, Dst, Synj2, Tacr1, Tbce, Tcf4, Tcp11l2, Tmed7, Tmem252, Tnf, Tnrc6a, Tns1, Tob2, Top1, Tor1aip1, Trappc5, Trim63,
Trim72, Trio, Tsc22d2, Tsc22d4, Tsn, Ttc28, Ttn, Txlnb, Txnip, Ube2b, Ube2g1, Ube2g2, Ucp3, Unc5a, Usp2, Utp3, Vamp2, Vegfa, Vps51, Wbp1l, Wdr37, Xirp1, Ybx1, Ybx3, Zbtb7a,
Zcchc7, Zdhhc20, Zeb1

Down-regulated or lower (297):
Acadl, Acadm, Acadvl, Acot13, Acta1, Actn2, Adprhl1, Agl, Akr1a1, Akr1b1, Akt1, Alas1, Alas2, Ankrd10, Anp32e, Anxa1, Anxa5, Arid2, Arl2bp, Atp1b1, Atp5f1a, Atp5f1d, Atp5mc1, Atp5mc3, Atp5mf,
Atp5pb, Atp5po, Atp6v1h, Babam2, Bola3, Bri3, Bsg, Btbd1, Btf3, Btg2, C18h18orf32, C1qbp, Calm2, Cav1, Cavin2, Ccdc43, Cd1d1, Cd74, Cdv3l1, Churc1, Cmpk1, Coa5, Col4a1, Cops9, Coq10a,
Coq3, Cox5a, Cox6a2, Cox7a2l, Cox7b, Cox8b, Cpt1b, Crat, Cryab, Cs, Csrp3, Cstb, Ctbp1, Cycs, Ddx50, Dennd5a, Dlat, Dnaja2, Dnajc15, Dnpep, Dpp7, Dstn, Dusp3, Dynll1, Eef1b2,
Eef2, Ehd2, Eln, Emc2, Esd, Fabp4, Fam53a, Fbl, Fhl1, Fhl2, Fmc1, Fundc1, G0s2, Gbe1, Gja1, Gnb1, Gpc1, Gpx3, Grpel1, Guk1, Habp4, Hacd1, Hadh, Hadhb, Hcfc1r1,
Hhatl, Hk1, Hmgn1, Hnrnpk, Hopx, Hprt1, Hrc, Hsbp1, Hspa5, Hspa8, Hspb6, Hspe1, Ibsp, Id3, Igfbp5, Immt, Inpp5a, Ipo7, Isoc2b, Itgb1bp2, Kgd4, Lamp1, Lamtor1, Ldha, Ldhal1,
Ldhb, Lmcd1, LOC100910973, LOC685548, LOC690109, Lrpprc, Ltap1, Ltbp4, Luc7l2, Lypla1, Mavs, Mcee, Mcrip2, Mdh1, Mdh2, Mfn2, Mgp, Micos10, Mims1, Mlip, Mmp15, Mpc1, Mrfap1, Mrpl11, Mrpl17,
Mrpl28, Mrps12, Mrps14, Mrps16, Mrps23, Mrps30, Mrps35, Mrps7, Mrps9, Mtus1, Myadm, Mybpc3, Myh9, Myl3, Nap1l4, Ndrg4, Ndufa10l1, Ndufa3, Ndufa5, Ndufaf3, Ndufaf8, Ndufb10, Ndufb5, Ndufb7, Ndufb8,
Ndufs7, Ndufv2, Nek7, Nexn, Nme2, Nnt, Npc2, Nrep, Ola1, Oxa1l, Pacc1, Pccb, Pdk1, Pdk2, Pgam1, Pgk1, Phb2, Phpt1, Pitpnb, Plk2, Pole4, Polr2f, Ppa1, Ppif, Ppp1cb,
Prdx1, Prdx2, Prph, Psma5, Psmb3, Psmb7, Psmc5, Psmd12, Psme1, Ptpn11, Pxmp2, Rab11a, Rack1, Raly, Rangrf, Rbis, Rbm39, RGD1561181, Rnf10, Rpl10, Rpl10a, Rpl12, Rpl23, Rpl32, Rpl39,
Rpl6, Rps10, Rps11, Rps15, Rps17, Rps19, Rps3a, Rps6, Rps8, Rpsa, Rraga, Rtl8a, S100a4, Sccpdh, Schip1, Scp2, Sdcbp, Sdf4, Sdhb, Selenof, Selenop, Serf2, Slain2, Slc12a7, Slc25a3,
Slc38a2, Smim7, Smpd1, Snrnp27, Snx3, Sod2, Sparc, Sparcl1, Spink8, Sptbn1, St3gal5, Sub1, Suclg1, Sugp2, Tagln2, Tbc1d9b, Tbca, Tfrc, Timm10, Tmem126a, Tmem14c, Tmem256, Tmem38a, Tmem50a, Tmem65,
Tnni3, Tppp3, Tpt1, Trappc2l, Trim28, Tspan12, Tspan3, Tubb4b, Txndc12, Ugp2, Uqcc2, Uqcrc2, Uqcrh, Vdac2, Vdac3, Vim, Wdr1, Wdr13, Wsb2, Yipf5, Ywhah, Zfp36l1
